Set: T-All Release Gamma-Secretase Gro-Seq GSE115894 1
Species: Homo sapiens
Database: Enrichr library RNAseq Automatic GEO Signatures Human
Study: GSE115894
Set type: genes differentially expressed between conditions of a GEO RNA-seq study

Up-regulated or higher (250):
ABLIM1 ACAP1 AFF2 AHDC1 AKAP13 AKNA ANXA1 APBB1 AQP3 ARHGAP30 ARHGEF1 ARHGEF6 ARHGEF7 ARID5A ARID5B ARL4C ATP2B4 ATP6V0A4 B3GNT2 BACH2 BCL9L BTG1 CACNA1C CALB1 CALCOCO1
CCM2 CCR9 CD28 CD38 CD44 CD52 CD6 CD69 CD82 CDC42SE1 CH17-472G23.4 CHST2 CLEC16A CLK1 CLUHP3 CNIH4 CORO1A CR1 CRIM1 DBH DDX60L DENND1C DGKA DLGAP4 DNAH1
DNAJB5 DNMT3A DOCK11 DOCK8 DUSP2 DUSP6 EFCAB12 ERCC6 FAM222B FBRS FCMR FGD3 FGFR1 FGR FLI1 FLOT1 FMN1 FMNL1 FRY GAS7 GATA3 GCNT4 GIPR GPSM3 GRAP2
GREB1L GRK6 GTF2IP1 GTF2IP20 GTF2IRD2B H6PD HDAC7 HERC3 HEXIM1 HLA-E ICOS IDS IFT38 IGSF9B IL16 IL24 IL32 IL4R IRAK4 IRX1 ITGA1 ITGA6 ITGAL JCAD JUN
JUNB KAT6B KCTD11 KDM4B KDM5B KDM6B KDM7A KRABD5 KRCC1 KRT18P39 KSR2 LAIR1 LAPTM5 LAT LAX1 LCK LCP2 LIMD2 LIPC LMBRD2 LZTFL1 MAF MAFB MAST4 MCC
METTL25 MIB2 MICAL1 MICAL2 MIDN MLYCD MMP25 MOB3A MVB12B MXD4 MYADM MYO1G NADSYN1 NDFIP2 NEGR1 NFKB2 NLRC3 NOTCH1 NTNG2 OSBP2 OSBPL3 PALD1 PALLD PARVG PBXIP1
PCDHGA1 PCSK5 PDE4D PDE4DIP PIK3C3 PIK3CG PIK3R5 PITPNM1 PLCB2 PLCL1 PLEKHF1 PLEKHG2 PLEKHO1 PNPLA7 PPP1R16B PPP1R18 PPP2R5A PRKCH PSD4 PTGER4 PTPN6 PTPRE RAB37 RAB8B RAC2
RASA1 RASAL3 RBM38 RCSD1 RGL2 RHOBTB3 RIN3 RIPOR2 RNF149 RNF166 RORB RP11-705C15.2 SARDH SASH3 SEMA7A SEPTIN1 SERPINE1 SGK1 SH2D3C SH3BP2 SHFL SLA SLC14A1 SLC35E2B SLC44A2
SLC5A10 SLC6A20 SLFN5 SMPD2 SNX14 SNX19 SOX4 SPRY3 ST3GAL1 ST8SIA4 STARD3NL STARD5 STAT3 STAT5A STAT5B STK17B SYNRG TAPBPL TARS3 TBC1D10C TBCK TESPA1 TGFBR2 TMC6 TMC8
TMEM106B TNFAIP3 TNFRSF14 TNRC18 TOX2 TRAF3IP3 TRAPPC6B TRAV9-2 TRBV30 TRIB2 TSGA10 UBASH3A UNC13D UNC50 WNT10A XKR4 ZBTB20 ZNF224 ZNF44 ZNF528 ZNF546 ZNF585B ZNF737 ZNF792 ZNRF1

Down-regulated or lower (250):
AC004556.1, ACKR3, ACOT7, ACP4, ACRV1, ADAM15, ADCY3, ADGRB2, AEN, AKR7A2, ALYREF, ARL6IP6, ASF1B, ATAD2, ATAD5, AURKB, B4GALNT1, BLM, BRCA2, BRIP1, BUB1B, C19orf48P, C21orf58, C9orf40, CCNA2,
CCNB1, CCNB2, CCNE2, CDC20, CDC25A, CDC45, CDC6, CDCA3, CDCA4, CDCA5, CDCA7, CDCA7L, CDCA8, CDK2, CDKN1A, CDT1, CENPH, CENPM, CENPO, CEP128, CEP152, CEP55, CHAF1A, CHTF18, CIT,
CKS1B, CLSPN, CNN3, CPA4, DDB2, DDX11, DHFR, DNMT1, DPP6, DSN1, DTL, E2F1, E2F2, E2F8, EBP, EMC3-AS1, ESPL1, EXO1, FADS1, FADS2, FAM111B, FANCA, FANCD2, FANCG, FANCI,
FDXR, FEN1, FOXM1, GADD45A, GGCT, GTSE1, GUSB, H2AC12, H2AC13, H2AC25, H2AC7, H2AX, H2AZ1, H2BC13, H3C14, H3C15, H4C4, H4C9, HEG1, HELLS, HINT1, HMGA1, HMGN2, HMGN5, HNRNPA1P10,
INCENP, KIF11, KIF18B, KIF2C, KIFC1, KLHL23, KNTC1, LIG1, LMNB1, LOC102724560, LRR1, LYST, LZTS1, MAD2L1, MAGI1, MAP1A, MCM2, MCM3, MCM4, MCM5, MCM6, MCM7, MCM8, MCMBP, MEIS2,
MELTF, MEST, MMS22L, MND1, MTFR2, MYBL2, NANP, NASP, NCAPD2, NCAPD3, NCAPG, NCAPG2, NCAPH, NCR3LG1, NELL2, NFIA, NSD2, NUSAP1, ORC1, P2RX2, PAQR4, PBK, PCNA, PCNT, PHLDA3,
PKMYT1, PKP4, PLK4, POLA1, POLA2, POLD1, POLD3, POLE, POLQ, POU3F2, PPIA, PPM1G, PRC1, PSAT1, PSMB5, PSMC3, PTCRA, RACGAP1, RAD51AP1, RAD54L, RANBP1, RBL1, RCC1, REEP4, RFC2,
RFC3, RMI1, RNF26, RP11-172F4.2, RP11-201K10.3, RP11-424C20.2, RP11-831F12.3, RPS19, RPS27AP3, RRM1, RRM2, SAE1, SCD, SDHA, SHCBP1, SHMT1, SKA3, SLBP, SLC20A1, SLC25A10, SLC29A1, SLC4A4, SLC7A3, SMAD1, SMC1A,
SNRPD2, SNX5, SPAG5, SREBF1, STIL, SUV39H1, SYNGR2, TACC3, TCF19, TEDC1, TEDC2, TEX19, TFDP1, TICRR, TIMELESS, TK1, TMEM106C, TMEM209, TMEM97, TMPO, TNFRSF10B, TPX2, TRIP13, TROAP, TSHR,
TUBA1B, TUBG1, TUBGCP3, TXNDC5, TYMS, UBE2C, UBR7, UHRF1, UNG, USP1, USP13, VRK1, WDHD1, WDR62, WDR76, WDR82P2, WDR90, WEE1, XYLB, YBX2, YEATS4, ZGRF1, ZNF367, ZNF833P, ZWINT
